Set: GSK2636771
Species: Homo sapiens
Database: Harmonizome dataset DeepCoverMOA Drug Mechanisms of Action
Link: https://pubchem.ncbi.nlm.nih.gov/compound/56949517
Set type: drug perturbation
Association: gene-small molecule associations by differential expression of gene following small molecule perturbation
Measurement: protein expression by mass spectrometry

High expression (97):
VGF, PRAME, SH3YL1, SETD9, PIAS3, TTLL4, AZGP1, SBSN, OSCP1, PLEKHG1, PISD, TNNC2, DEPDC5, TYRO3, GLB1L2, ESYT2, TLE2, STMN2, ALK, CLEC16A, NDST1, DAP, RAD51D, WDFY3, ISG20,
CDK10, RCOR1, TPM4, FCHO1, FAM86B2, F10, PBX3, CYBA, CYTH1, TOB1, JPT1, UBTD1, ZBTB44, PTGES, DUSP6, ZNF552, STMN1, TXNDC15, VWA5A, TPM3, PRRX2, ATP5IF1, MARCKS, ZNF428, ZYX,
LTBP1, SARDH, PMF1, ZWINT, ANP32A, AFG1L, PHF13, HELQ, COA7, CD320, PTMS, CETN1, IFT22, AMOT, C1QTNF3, NPHP3, ENTPD7, FOXO1, TANK, SYNRG, BLOC1S3, CRAMP1, OGDHL, PMFBP1, MARCKSL1,
GAPDH, MBP, PKHD1, MIIP, PAIP2, MCRIP1, PLEKHM1, WASHC3, RPL17, LRP5, UBE2L6, PPP1R14B, RPL8, ZHX3, TIMCC, RMI2, DCTPP1, TIMM10, TPM2, GPBP1L1, ARG2, DESI2

Low expression (99):
SLC25A14, YIF1A, MAST3, IFT43, LYST, ST6GALNAC4, STK17B, ZDHHC21, NR1H2, NRP1, HAPSTR1, RNF26, ATMIN, HAPLN3, WDFY2, DNPH1, TIMP3, PCLO, ZNF746, LRRC8B, FZR1, SYTL2, SMARCD3, F2, BLOC1S4,
EEPD1, DOCK11, LDHD, TMEM64, IFIT1, ZMYM5, MTRF1, NAIF1, CD82, TNFRSF6B, ONECUT3, SH2B1, SEMG2, DAPK2, CDIPT, TBC1D12, SCMH1, SLC38A5, DENND2D, ANKRD18B, ATP9B, TBC1D16, TP53RK, SLC33A1, DDN,
ZBTB49, MRPS14, FSTL1, ACE, RANBP17, CD40, M1AP, THUMPD2, VPS26C, COL14A1, MKS1, APOBEC3F, TMBIM6, TMEM161B, RALGAPA1, SF1, ZNF532, TMEM183BP, FGF2, ZNF239, GALNT14, EEF1AKMT2, ZSCAN25, ICAM1, NDUFA11,
RNFT2, CCDC15, PTRHD1, PROM1, MAP3K11, ENO1, BTBD2, PCYOX1L, GTF2A2, ICAM5, TGFBR1, ADM, METTL25, TMEM63A, CCDC158, FAM199X, PUF60, ZNF587B, MRPL55, EPHB2, DHDDS, AP1S2, KRTCAP3, DST
